Organism: Homo sapiens
Source: Enrichr library LINCS L1000 Chem Pert
Set type: genes differentially expressed after treatment with a drug or compound
Resource: https://clue.io/

Up-regulated or higher (114):
- NCR3 (natural cytotoxicity triggering receptor 3)
- ABCA6 (ATP binding cassette subfamily A member 6)
- ING1 (inhibitor of growth family member 1)
- EPHB2 (EPH receptor B2)
- DCN (decorin)
- MNAT1 (MNAT1 component of CDK activating kinase)
- ADAMTS8 (ADAM metallopeptidase with thrombospondin type 1 motif 8)
- CALY (calcyon neuron specific vesicular protein)
- SGSH (N-sulfoglucosamine sulfohydrolase)
- CDHR1 (cadherin related family member 1)
- ANK1 (ankyrin 1)
- FOXRED2 (FAD dependent oxidoreductase domain containing 2)
- ACTL7A (actin like 7A)
- ABR (ABR activator of RhoGEF and GTPase)
- UBQLN2 (ubiquilin 2)
- VWA7 (von Willebrand factor A domain containing 7)
- PMM2 (phosphomannomutase 2)
- ZNF512B (zinc finger protein 512B)
- NR0B2 (nuclear receptor subfamily 0 group B member 2)
- CCHCR1 (coiled-coil alpha-helical rod protein 1)
- GTF2H2B (general transcription factor IIH subunit 2B (pseudogene))
- IL16 (interleukin 16)
- GBE1 (1,4-alpha-glucan branching enzyme 1)
- HLF (HLF transcription factor, PAR bZIP family member)
- CBLL1 (Cbl proto-oncogene like 1)
- CMC2 (C-X9-C motif containing 2)
- C5 (complement C5)
- DDX18 (DEAD-box helicase 18)
- ELK4 (ETS transcription factor ELK4)
- DCUN1D4 (defective in cullin neddylation 1 domain containing 4)
- DNAJC9 (DnaJ heat shock protein family (Hsp40) member C9)
- MAGEB2 (MAGE family member B2)
- PATJ (PATJ crumbs cell polarity complex component)
- ARHGAP19 (Rho GTPase activating protein 19)
- MATCAP2 (microtubule associated tyrosine carboxypeptidase 2)
- APEH (acylaminoacyl-peptide hydrolase)
- AASS (aminoadipate-semialdehyde synthase)
- INF2 (inverted formin 2)
- CORT (cortistatin)
- SYK (spleen associated tyrosine kinase)
- AHNAK (AHNAK nucleoprotein)
- GRM4 (glutamate metabotropic receptor 4)
- AURKB (aurora kinase B)
- ADCY2 (adenylate cyclase 2)
- GPER1 (G protein-coupled estrogen receptor 1)
- ANP32A (acidic nuclear phosphoprotein 32 family member A)
- POLD4 (DNA polymerase delta 4, accessory subunit)
- CCL25 (C-C motif chemokine ligand 25)
- PCNX1 (pecanex 1)
- PTK2B (protein tyrosine kinase 2 beta)
- WASHC3 (WASH complex subunit 3)
- HOXA11 (homeobox A11)
- C1orf54 (chromosome 1 open reading frame 54)
- STIMATE (STIM activating enhancer)
- KCNK1 (potassium two pore domain channel subfamily K member 1)
- RGS9 (regulator of G protein signaling 9)
- AKAP13 (A-kinase anchoring protein 13)
- C11orf71 (chromosome 11 open reading frame 71)
- GUCY1B1 (guanylate cyclase 1 soluble subunit beta 1)
- ANK2 (ankyrin 2)
- PMAIP1 (phorbol-12-myristate-13-acetate-induced protein 1)
- DEXI (Dexi homolog)
- RTN3 (reticulon 3)
- EHD1 (EH domain containing 1)
- NBR1 (NBR1 autophagy cargo receptor)
- ERLIN1 (ER lipid raft associated 1)
- MTMR7 (myotubularin related protein 7)
- NPM3 (nucleophosmin/nucleoplasmin 3)
- ALG12 (ALG12 alpha-1,6-mannosyltransferase)
- MAGOHB (mago homolog B, exon junction complex subunit)
- PRPF18 (pre-mRNA processing factor 18)
- ESR1 (estrogen receptor 1)
- ACOX3 (acyl-CoA oxidase 3, pristanoyl)
- FZD9 (frizzled class receptor 9)
- CCDC144A (coiled-coil domain containing 144A)
- KDM4A (lysine demethylase 4A)
- NR0B1 (nuclear receptor subfamily 0 group B member 1)
- CRY2 (cryptochrome circadian regulator 2)
- CCND1 (cyclin D1)
- CFH (complement factor H)
- CPD (carboxypeptidase D)
- IGHM (immunoglobulin heavy constant mu)
- ARHGEF3 (Rho guanine nucleotide exchange factor 3)
- ABHD2 (abhydrolase domain containing 2, acylglycerol lipase)
- GSDME (gasdermin E)
- TRAF5 (TNF receptor associated factor 5)
- PLCE1 (phospholipase C epsilon 1)
- NT5C (5', 3'-nucleotidase, cytosolic)
- TGFB2 (transforming growth factor beta 2)
- MAGI1 (membrane associated guanylate kinase, WW and PDZ domain containing 1)
- DPM2 (dolichyl-phosphate mannosyltransferase subunit 2, regulatory)
- AGRN (agrin)
- ABCB4 (ATP binding cassette subfamily B member 4)
- DPYSL4 (dihydropyrimidinase like 4)
- MAPRE3 (microtubule associated protein RP/EB family member 3)
- AMZ2 (archaelysin family metallopeptidase 2)
- ATRX (ATRX chromatin remodeler)
- NPM1 (nucleophosmin 1)
- MAP2K2 (mitogen-activated protein kinase kinase 2)
- PKP3 (plakophilin 3)
- MEIS3P1 (Meis homeobox 3 pseudogene 1)
- MPC2 (mitochondrial pyruvate carrier 2)
- EDA (ectodysplasin A)
- APOE (apolipoprotein E)
- AGO2 (argonaute RISC catalytic component 2)
- P4HA2 (prolyl 4-hydroxylase subunit alpha 2)
- MAP2K7 (mitogen-activated protein kinase kinase 7)
- EDEM2 (ER degradation enhancing alpha-mannosidase like protein 2)
- RPS6KA1 (ribosomal protein S6 kinase A1)
- ABCA5 (ATP binding cassette subfamily A member 5)
- CYP2C9 (cytochrome P450 family 2 subfamily C member 9)
- NRL (neural retina leucine zipper)
- MELK (maternal embryonic leucine zipper kinase)
- SYNGR3 (synaptogyrin 3)

Down-regulated or lower (101):
- ABCE1 (ATP binding cassette subfamily E member 1)
- ACOT13 (acyl-CoA thioesterase 13)
- ACSBG1 (acyl-CoA synthetase bubblegum family member 1)
- ADAMTS2 (ADAM metallopeptidase with thrombospondin type 1 motif 2)
- ADCY2 (adenylate cyclase 2)
- ADCY9 (adenylate cyclase 9)
- AGL (amylo-alpha-1,6-glucosidase and 4-alpha-glucanotransferase)
- AKT1 (AKT serine/threonine kinase 1)
- ALOX5AP (arachidonate 5-lipoxygenase activating protein)
- ANO10 (anoctamin 10)
- APAF1 (apoptotic peptidase activating factor 1)
- ARHGEF40 (Rho guanine nucleotide exchange factor 40)
- ASAP3 (ArfGAP with SH3 domain, ankyrin repeat and PH domain 3)
- ASB1 (ankyrin repeat and SOCS box containing 1)
- ASCC3 (activating signal cointegrator 1 complex subunit 3)
- ATP6V1D (ATPase H+ transporting V1 subunit D)
- ATP8B2 (ATPase phospholipid transporting 8B2)
- ATRX (ATRX chromatin remodeler)
- BCLAF1 (BCL2 associated transcription factor 1)
- BRD4 (bromodomain containing 4)
- CACNA1I (calcium voltage-gated channel subunit alpha1 I)
- CALM1 (calmodulin 1)
- CAPN6 (calpain 6)
- CAPNS1 (calpain small subunit 1)
- CAPRIN1 (cell cycle associated protein 1)
- CASP10 (caspase 10)
- CCDC40 (coiled-coil domain 40 molecular ruler complex subunit)
- CCT8L2 (chaperonin containing TCP1 subunit 8 like 2)
- CCZ1 (CCZ1 vacuolar protein trafficking and biogenesis associated)
- CD164 (CD164 molecule)
- CD55 (CD55 molecule (Cromer blood group))
- CDC14B (cell division cycle 14B)
- CDK1 (cyclin dependent kinase 1)
- CDKN2D (cyclin dependent kinase inhibitor 2D)
- CHL1 (cell adhesion molecule L1 like)
- CHRNA4 (cholinergic receptor nicotinic alpha 4 subunit)
- CLEC7A (C-type lectin domain containing 7A)
- CLN3 (CLN3 lysosomal/endosomal transmembrane protein, battenin)
- CNOT4 (CCR4-NOT transcription complex subunit 4)
- COPE (coat protein complex I subunit epsilon)
- COX7A2 (cytochrome c oxidase subunit 7A2)
- COX7B (cytochrome c oxidase subunit 7B)
- CPNE6 (copine 6)
- CR2 (complement C3d receptor 2)
- CYFIP2 (cytoplasmic FMR1 interacting protein 2)
- CYLC1 (cylicin 1)
- DAG1 (dystroglycan 1)
- DAXX (death domain associated protein)
- DDX27 (DEAD-box helicase 27)
- DNAJB2 (DnaJ heat shock protein family (Hsp40) member B2)
- DNAJB6 (DnaJ heat shock protein family (Hsp40) member B6)
- DSN1 (DSN1 component of MIS12 kinetochore complex)
- DYNLL1 (dynein light chain LC8-type 1)
- EBP (EBP cholestenol delta-isomerase)
- EGFR (epidermal growth factor receptor)
- EIF5A (eukaryotic translation initiation factor 5A)
- ELAVL4 (ELAV like RNA binding protein 4)
- EPHA3 (EPH receptor A3)
- EYA2 (EYA transcriptional coactivator and phosphatase 2)
- FYN (FYN proto-oncogene, Src family tyrosine kinase)
- GFI1B (growth factor independent 1B transcriptional repressor)
- GGA1 (golgi associated, gamma adaptin ear containing, ARF binding protein 1)
- GPM6A (glycoprotein M6A)
- H2AC8 (H2A clustered histone 8)
- H2BC5 (H2B clustered histone 5)
- HNRNPL (heterogeneous nuclear ribonucleoprotein L)
- HROB (homologous recombination factor with OB-fold)
- IDH3G (isocitrate dehydrogenase (NAD(+)) 3 non-catalytic subunit gamma)
- IL1R1 (interleukin 1 receptor type 1)
- KIAA0509
- KIFBP (kinesin family binding protein)
- LILRA6 (leukocyte immunoglobulin like receptor A6)
- LINC01565 (long independently transcribed non-coding RNA 1565)
- LPCAT4 (lysophosphatidylcholine acyltransferase 4)
- LSR (lipolysis stimulated lipoprotein receptor)
- NALF2 (NALCN channel auxiliary factor 2)
- NGRN (neugrin, neurite outgrowth associated)
- NPRL2 (NPR2 like, GATOR1 complex subunit)
- OXCT1 (3-oxoacid CoA-transferase 1)
- PEBP1 (phosphatidylethanolamine binding protein 1)
- PIGB (phosphatidylinositol glycan anchor biosynthesis class B)
- PIK3R3 (phosphoinositide-3-kinase regulatory subunit 3)
- PLEKHH3 (pleckstrin homology, MyTH4 and FERM domain containing H3)
- POP4 (POP4 ribonuclease P/MRP subunit)
- POU4F3 (POU class 4 homeobox 3)
- PPP1R7 (protein phosphatase 1 regulatory subunit 7)
- PTPN1 (protein tyrosine phosphatase non-receptor type 1)
- PTPRC (protein tyrosine phosphatase receptor type C)
- PUS7L (pseudouridine synthase 7 like)
- RAB27A (RAB27A, member RAS oncogene family)
- RADX (RPA1 related single stranded DNA binding protein, X-linked)
- RETREG2 (reticulophagy regulator family member 2)
- RFX5 (regulatory factor X5)
- RPN1 (ribophorin I)
- RTN2 (reticulon 2)
- SATB1 (SATB homeobox 1)
- STAT5B (signal transducer and activator of transcription 5B)
- TEAD3 (TEA domain transcription factor 3)
- TIMM17B (translocase of inner mitochondrial membrane 17B)
- TMEM94 (transmembrane protein 94)
- ZNF821 (zinc finger protein 821)

Gene list: CPC008 A375 24H-ncgc00182378-01-10.0
